# BA-89-SR63_1uM

Organism: Homo sapiens
Source: Harmonizome dataset NIBR DRUG-seq U2OS MoA Box Gene Expression Profiles
Set type: drug perturbation
Association: gene-drug perturbation associations by differential expression of gene following drug perturbation
Measurement: gene expression by RNA-seq

Dose=1uM, Pexidartinib, CSF1R inhibitor targeting CSF1R (Novartis, 25151352)

Increased expression (3):
- TMA7 (translation machinery associated 7 homolog)
- SERP1 (stress associated endoplasmic reticulum protein 1)
- MYL6 (myosin light chain 6)

Link: https://pubchem.ncbi.nlm.nih.gov/compound/25151352
